# (S)-Crizotinib_Hs 766T

Organism: Homo sapiens
Source: Harmonizome dataset Tahoe Therapeutics Tahoe 100M Perturbation Atlas
Set type: drug perturbation
Association: gene-drug perturbation associations by differential expression of gene following drug perturbation
Measurement: gene expression by RNA-seq

(S)-Crizotinib perturbation in Hs 766T cell line (Tahoe Therapeutics)

Increased expression (100):
- MSN (moesin)
- SQLE (squalene epoxidase)
- KDM6A (lysine demethylase 6A)
- PALM2AKAP2 (PALM2 and AKAP2 fusion)
- SCD (stearoyl-CoA desaturase)
- SMAD3 (SMAD family member 3)
- CDKN2A (cyclin dependent kinase inhibitor 2A)
- POTEF (POTE ankyrin domain family member F)
- HMGCS1 (3-hydroxy-3-methylglutaryl-CoA synthase 1)
- ACSS2 (acyl-CoA synthetase short chain family member 2)
- NAV2 (neuron navigator 2)
- PICALM (phosphatidylinositol binding clathrin assembly protein)
- ACSL3 (acyl-CoA synthetase long chain family member 3)
- LAMA5 (laminin subunit alpha 5)
- PCDH1 (protocadherin 1)
- EPHA2 (EPH receptor A2)
- LAMC1 (laminin subunit gamma 1)
- GRB10 (growth factor receptor bound protein 10)
- CYP51A1 (cytochrome P450 family 51 subfamily A member 1)
- MTSS1 (MTSS I-BAR domain containing 1)
- LDLR (low density lipoprotein receptor)
- PLS3 (plastin 3)
- FAR1 (fatty acyl-CoA reductase 1)
- SLCO4A1 (solute carrier organic anion transporter family member 4A1)
- FTH1 (ferritin heavy chain 1)
- SREBF2 (sterol regulatory element binding transcription factor 2)
- MSMO1 (methylsterol monooxygenase 1)
- PCBP2 (poly(rC) binding protein 2)
- ABTB2 (ankyrin repeat and BTB domain containing 2)
- SOX13 (SRY-box transcription factor 13)
- PDLIM5 (PDZ and LIM domain 5)
- RNF145 (ring finger protein 145)
- PODXL (podocalyxin like)
- MCL1 (MCL1 apoptosis regulator, BCL2 family member)
- HDGF (heparin binding growth factor)
- DNAJB6 (DnaJ heat shock protein family (Hsp40) member B6)
- FOXO1 (forkhead box O1)
- MUC5AC (mucin 5AC, oligomeric mucus/gel-forming)
- CDH11 (cadherin 11)
- SLK (STE20 like kinase)
- LUC7L3 (LUC7 like 3 pre-mRNA splicing factor)
- EMD (emerin)
- HERC4 (HECT and RLD domain containing E3 ubiquitin protein ligase 4)
- FOSL1 (FOS like 1, AP-1 transcription factor subunit)
- GIGYF2 (GRB10 interacting GYF protein 2)
- SPIRE1 (spire type actin nucleation factor 1)
- HSD17B12 (hydroxysteroid 17-beta dehydrogenase 12)
- TINAGL1 (tubulointerstitial nephritis antigen like 1)
- ARHGEF28 (Rho guanine nucleotide exchange factor 28)
- ARHGAP21 (Rho GTPase activating protein 21)
- GPRC5B (G protein-coupled receptor class C group 5 member B)
- PFKFB2 (6-phosphofructo-2-kinase/fructose-2,6-biphosphatase 2)
- HIVEP2 (HIVEP zinc finger 2)
- MYH9 (myosin heavy chain 9)
- HIVEP1 (HIVEP zinc finger 1)
- VEGFA (vascular endothelial growth factor A)
- FLNA (filamin A)
- ANKH (ANKH inorganic pyrophosphate transport regulator)
- EEF1A1 (eukaryotic translation elongation factor 1 alpha 1)
- HNRNPR (heterogeneous nuclear ribonucleoprotein R)
- SQSTM1 (sequestosome 1)
- FNDC3B (fibronectin type III domain containing 3B)
- OGT (O-linked N-acetylglucosamine (GlcNAc) transferase)
- HNRNPM (heterogeneous nuclear ribonucleoprotein M)
- NPC1 (NPC intracellular cholesterol transporter 1)
- INSIG1 (insulin induced gene 1)
- USP12 (ubiquitin specific peptidase 12)
- LUZP1 (leucine zipper protein 1)
- ATP13A3 (ATPase 13A3)
- NRIP1 (nuclear receptor interacting protein 1)
- BCL9L (BCL9 like)
- ITCH (itchy E3 ubiquitin protein ligase)
- ITPR3 (inositol 1,4,5-trisphosphate receptor type 3)
- CPEB2 (cytoplasmic polyadenylation element binding protein 2)
- USP9X (ubiquitin specific peptidase 9 X-linked)
- ZMIZ2 (zinc finger MIZ-type containing 2)
- CCNT2 (cyclin T2)
- FDPS (farnesyl diphosphate synthase)
- VEGFC (vascular endothelial growth factor C)
- SND1 (staphylococcal nuclease and tudor domain containing 1)
- RCOR1 (REST corepressor 1)
- EGR1 (early growth response 1)
- CAPRIN2 (caprin family member 2)
- LRRFIP2 (LRR binding FLII interacting protein 2)
- RBM26 (RNA binding motif protein 26)
- BPNT2 (3'(2'), 5'-bisphosphate nucleotidase 2)
- SFPQ (splicing factor proline and glutamine rich)
- PPP1R15A (protein phosphatase 1 regulatory subunit 15A)
- MNT (MAX network transcriptional repressor)
- RAB8B (RAB8B, member RAS oncogene family)
- ACACA (acetyl-CoA carboxylase alpha)
- YAP1 (Yes1 associated transcriptional regulator)
- IWS1 (interacts with SUPT6H, CTD assembly factor 1)
- RNASE1 (ribonuclease A family member 1, pancreatic)
- DHRS3 (dehydrogenase/reductase 3)
- TMC7 (transmembrane channel like 7)
- C1D (C1D nuclear receptor corepressor)
- BCAR3 (BCAR3 adaptor protein, NSP family member)
- AMBRA1 (autophagy and beclin 1 regulator 1)
- SRSF3 (serine and arginine rich splicing factor 3)

Decreased expression (100):
- GAPDH (glyceraldehyde-3-phosphate dehydrogenase)
- TPT1 (tumor protein, translationally-controlled 1)
- HSPA5 (heat shock protein family A (Hsp70) member 5)
- NDRG1 (N-myc downstream regulated 1)
- HSP90B1 (heat shock protein 90 beta family member 1)
- TIMP3 (TIMP metallopeptidase inhibitor 3)
- CD55 (CD55 molecule (Cromer blood group))
- PTMA (prothymosin alpha)
- EMP1 (epithelial membrane protein 1)
- S100A10 (S100 calcium binding protein A10)
- H1-0 (H1.0 linker histone)
- AHNAK (AHNAK nucleoprotein)
- TMSB4X (thymosin beta 4 X-linked)
- STC1 (stanniocalcin 1)
- ERC2 (ELKS/RAB6-interacting/CAST family member 2)
- CANX (calnexin)
- ANXA1 (annexin A1)
- RPS21 (ribosomal protein S21)
- CD44 (CD44 molecule (IN blood group))
- TMSB10 (thymosin beta 10)
- DPYD (dihydropyrimidine dehydrogenase)
- ATP1B1 (ATPase Na+/K+ transporting subunit beta 1)
- YWHAB (tyrosine 3-monooxygenase/tryptophan 5-monooxygenase activation protein beta)
- CAV1 (caveolin 1)
- MT2A (metallothionein 2A)
- CLU (clusterin)
- PGK1 (phosphoglycerate kinase 1)
- HLA-B (major histocompatibility complex, class I, B)
- RPS8 (ribosomal protein S8)
- LDHA (lactate dehydrogenase A)
- KRT17 (keratin 17)
- IRF2BP2 (interferon regulatory factor 2 binding protein 2)
- MARCKS (myristoylated alanine rich protein kinase C substrate)
- ENO1 (enolase 1)
- YBX3 (Y-box binding protein 3)
- NUCKS1 (nuclear casein kinase and cyclin dependent kinase substrate 1)
- RPS24 (ribosomal protein S24)
- VDAC1 (voltage dependent anion channel 1)
- RPLP1 (ribosomal protein lateral stalk subunit P1)
- ANLN (anillin, actin binding protein)
- FOXP1 (forkhead box P1)
- ITGA6 (integrin subunit alpha 6)
- IFITM3 (interferon induced transmembrane protein 3)
- STAU1 (staufen double-stranded RNA binding protein 1)
- ANXA2 (annexin A2)
- LMNA (lamin A/C)
- EZR (ezrin)
- RBM39 (RNA binding motif protein 39)
- GNAS (GNAS complex locus)
- MT1X (metallothionein 1X)
- MORF4L2 (mortality factor 4 like 2)
- SAMD9 (sterile alpha motif domain containing 9)
- DUSP6 (dual specificity phosphatase 6)
- LOC112694756 (uncharaterized LOC112694756)
- MYOF (myoferlin)
- KDM3A (lysine demethylase 3A)
- PHLDB2 (pleckstrin homology like domain family B member 2)
- TM4SF1 (transmembrane 4 L six family member 1)
- RPLP0 (ribosomal protein lateral stalk subunit P0)
- ITGA2 (integrin subunit alpha 2)
- JMJD1C (jumonji domain containing 1C)
- RPL8 (ribosomal protein L8)
- IFI16 (interferon gamma inducible protein 16)
- ARL6IP1 (ARL6 interacting reticulophagy regulator 1)
- ARF1 (ARF GTPase 1)
- HIVEP3 (HIVEP zinc finger 3)
- RPS25 (ribosomal protein S25)
- GOLGB1 (golgin B1)
- NPEPPS (aminopeptidase puromycin sensitive)
- CEMIP (cell migration inducing hyaluronidase 1)
- RPL11 (ribosomal protein L11)
- S100A6 (S100 calcium binding protein A6)
- UBC (ubiquitin C)
- SEC31A (SEC31 homolog A, COPII component)
- CUL4B (cullin 4B)
- YWHAZ (tyrosine 3-monooxygenase/tryptophan 5-monooxygenase activation protein zeta)
- MBNL2 (muscleblind like splicing regulator 2)
- FTL (ferritin light chain)
- TXNIP (thioredoxin interacting protein)
- RRBP1 (ribosome binding protein 1)
- PTPN13 (protein tyrosine phosphatase non-receptor type 13)
- CAVIN1 (caveolae associated protein 1)
- CD99 (CD99 molecule (Xg blood group))
- RPS6 (ribosomal protein S6)
- ERO1A (endoplasmic reticulum oxidoreductase 1 alpha)
- HDLBP (high density lipoprotein binding protein)
- RPLP2 (ribosomal protein lateral stalk subunit P2)
- CALR (calreticulin)
- FNDC3A (fibronectin type III domain containing 3A)
- ARFGEF2 (ARF guanine nucleotide exchange factor 2)
- IER3 (immediate early response 3)
- UBE2V1 (ubiquitin conjugating enzyme E2 V1)
- ARPC2 (actin related protein 2/3 complex subunit 2)
- RPS13 (ribosomal protein S13)
- NF1 (neurofibromin 1)
- SH3BGRL3 (SH3 domain binding glutamate rich protein like 3)
- PARP14 (poly(ADP-ribose) polymerase family member 14)
- EIF4G3 (eukaryotic translation initiation factor 4 gamma 3)
- YBX1 (Y-box binding protein 1)
- AP3B1 (adaptor related protein complex 3 subunit beta 1)
